Organism: Homo sapiens
Source: Enrichr library Sciplex Drug Perturbation Signatures 2025
Set type: genes differentially expressed after treatment with a drug or compound
Resource: https://jaspar.elixir.no/

Up-regulated or higher (498):
ABCA12, ABHD3, ABLIM1, ACAD10, ACTG1, ACTN4, ACYP2, ADAR, ADGRG6, ADGRL1, ADGRV1, AFF1, AFF4, AKAP13, AKR1C2, ANK3, ANXA3, APBB2, APLP2, AQP3, AREG, ARID5B, ARL15, ARL6IP5, ARTN,
ATRNL1, ATXN1, B4GALT1, BABAM2, BASP1, BAZ2B, BBS4, BBX, BCAS1, BEX3, BMERB1, BMP7, BRWD1, BST2, BTG1, BTRC, CALM2, CAPN8, CATSPER2, CAV1, CBX6, CCSER1, CD109, CD24, CD276,
CD36, CD55, CD59, CDKN2B, CERS4, CHGA, CHURC1, CKAP4, CLIP1, CLU, CMYA5, COBLL1, COIL, COL4A5, COL4A6, CORO1C, CORO7-PAM16, CPA6, CPEB3, CRIM1, CRYBG1, CSRP1, CST3, CSTPP1, CTNNA3,
CTTNBP2NL, CUEDC1, CYP24A1, CYRIB, DAAM1, DBN1, DCLK1, DDI2, DDX5, DDX6, DDX60, DDX60L, DENND2C, DFFA, DHCR24, DHRS2, DIAPH2, DLGAP4, DNAJC15, DNAJC22, DNAJC8, DNM3, DNMBP, DPYD, DSCAM,
DSG2, DST, DSTN, DTNA, EEF1A2, EEIG2, EFNA5, EGLN3, EIF2AK2, ELOVL6, ENPP1, EPB41L5, EPC1, EPS8, ERBB4, ERC2, ERRFI1, FAM13B, FBXO16, FGFR2, FLNA, FN1, FNDC3B, FOS, FOXA1,
FOXN3, FOXO3, FOXP1, FSD1, FUT8, GALNT6, GDI2, GDPD1, GIPC1, GLDN, GLUL, GNB5, GOLGA4, GPD2, GPRC5A, GREB1, GSE1, GTF2IRD1, GTF3C2, H1-10, H3-3B, HACD3, HCFC1, HDAC8, HELZ2,
HERC6, HIF1A, HIPK3, HLA-B, HLA-E, HMCN1, HNMT, HS6ST2, HSH2D, IBTK, ID3, IDS, IFI27, IFI6, IFIH1, IFIT1, IFIT3, IFITM3, IGF1R, IGF2BP2, INPP4B, IQCN, IQGAP1, IRS1, ISG15,
ISG20, ITCH, ITGA2, ITGA3, ITGB1, ITM2C, ITPKC, JAZF1, JUN, KANSL1, KCNK15, KDM5B, KIAA0513, KIAA1217, KIF13A, KIF13B, KIF5C, KLF6, KLHL5, KRT10, KRT18, KRT19, KRT8, KRT80, KRT81,
KTN1, KYNU, LGALS1, LGALS3, LGALS3BP, LGALS8, LIMA1, LIPH, LOC102724023, LOXL2, LPP, LRBA, LRMDA, LRP1B, LTBP4, LYPD6B, MACC1, MAML2, MAP1B, MAP1LC3B, MAP3K5, MAPK10, MARCHF1, MARCHF10, MARCKS,
MAST4, MATN3, MBOAT2, MDK, MED13L, MEGF9, MEIS3, METAP2, MFSD6, MGLL, MIA3, MIPOL1, MORF4L2, MRC2, MRTFA, MT2A, MTUS1, MUC1, MUSK, MVP, MXD4, MYADM, MYH14, MYL12A, MYO10,
MYO1B, MYO5A, NAALADL2, NAP1L4, NAV1, NAV2, NBPF19, NCAM2, NCOA3, NECAB1, NEDD9, NFIA, NFIB, NHLRC3, NIBAN2, NINL, NME7, NMNAT2, NOCT, NOTCH2, NOVA1, NR4A1, NR4A3, NRCAM, NT5E,
NUFIP2, OAS1, OAS3, OVOL2, PABPC1, PACS1, PALLD, PAPSS2, PARP12, PARP14, PARP4, PARP9, PAWR, PBX1, PCDHB16, PDLIM5, PDSS2, PERP, PGCKA1, PHF21A, PHLDB2, PIAS1, PICALM, PKD1L2, PKN1,
PLCB1, PLCH1, PLEKHF2, PLEKHH2, PLIN3, PLOD2, PLSCR1, PMP22, POMT2, POTEF, PPM1E, PPP1R15B, PPP1R1C, PPP2R5C, PPP2R5E, PRAG1, PRICKLE2, PRKCH, PRKCSH, PRKG1, PRLR, PRP4K, PRRT3, PRXL2A, PSMA7,
PTGR1, PTMS, PTPN12, PTPN13, PTPRK, PYGL, QPRT, RAB10, RAB11FIP1, RAB27B, RAB29, RAB31, RAB3GAP1, RAD23B, RALA, RBM47, RBMS1, RERE, RFX7, RGS6, RHOC, RIGI, RIMS2, RNF13, RNF213,
RNF24, RNFT1, ROBO1, RORA, RPLP1, RPS18, RPS27A, RPS6KA5, RPS6KB1, RTN4, RUNX1, S100A10, S100A11, S100A6, SACK1A, SAMD12, SAMD4A, SAMD9, SAMHD1, SCD, SCGB1D1, SEMA3B, SEMA3C, SERINC5, SERPINB1,
SERPINB6, SETD5, SEZ6L2, SFTPA2, SFXN1, SGCG, SHROOM3, SKIL, SLC22A23, SLC25A12, SLC35B4, SLC35D1, SLC38A2, SLC44A1, SLC4A7, SLC6A14, SLC7A2, SLC9A1, SLCO3A1, SMAD5, SMIM14, SMYD2, SNX27, SOX4, SP100,
SPATS2L, SPTBN1, SPTSSB, SRGAP1, ST8SIA4, ST8SIA6, STAT1, STAT5B, STAT6, STOM, STXBP1, SUCO, SUFU, SULT2B1, SUPT3H, SYDE2, SYT1, SYT12, TACSTD2, TANC2, TAX1BP1, TBC1D9, TBK1, TBL1XR1, TCF7L2,
TENM3, TEX14, TFPI, TFRC, TGFB1, TGFB2, THADA, THBS1, THRB, TIMP3, TINCR, TMEM135, TMEM150C, TMEM154, TMPRSS4, TMSB10, TNFRSF11B, TNKS2, TOP2A, TP53INP1, TP63, TPD52, TPM4, TRIM14, TRIM2,
TRIM37, TRIM38, TRIM56, TSC22D2, TSPAN31, TTC28, TUBA1A, TUSC3, TUT7, TXNIP, UBE2E2, UBE2H, UBL3, UBL4A, UBN1, UBR5, UNC13B, UNC93B1, USP40, USP54, USP9X, UTRN, VAV3, VCL, VEZT,
VMP1, WDR41, WDR89, WIPF1, WWP1, XAF1, XIAP, XKR6, XYLT1, YWHAB, ZBTB10, ZBTB20, ZFAND3, ZFP36L1, ZFP36L2, ZKSCAN1, ZMYND8, ZNF217, ZNF652, ZNF704, ZNF75A, ZNFX1, ZSWIM6

Down-regulated or lower (499):
NRF1, CDK19, RPL14, MYBL2, BCAS4, OS9, NUP107, EPN2, SMCHD1, HECTD4, ATG4B, ITFG1, COMMD10, SLTM, PLK2, RALY, ILF3, RCOR1, DYNC1H1, TMEM120B, PIK3R1, RNASE3, PITPNC1, SBNO1, EEF1D,
SIPA1L1, BIRC6, RPS14, CFAP44, CCNI, CENPP, ATP8B1, LMX1B, PTGES3, ASAP2, ZBTB7A, MIS18BP1, FAM193A, MACF1, PCNT, PA2G4, ZDHHC20, RPS2, SCAF11, ANAPC5, CUL5, DCDC2, BTN3A3, ASPM, ADARB1,
GON4L, EXT1, ZCCHC7, DLG1, SPG7, SUPT16H, XXYLT1, SLF2, HSPD1, ARF1, TMEM87A, RPL37A, KDM2A, GULP1, CA12, TBL1X, NFAT5, UBQLN1, MARK3, SYTL2, HNRNPUL1, MDN1, RPL13A, UBAP2, VPS45,
OSBPL10, AGAP1, RNGTT, PDIA6, HDLBP, ABL1, KAZN, ARRDC1, PPDPF, BCAP31, GAN, PTPN1, ANKRD11, RABL6, AGO2, DPH6, RAD21, CMC2, TRAPPC9, NUP155, ESR1, SLMAP, MACROD1, RPL29, LARP4B,
TUBD1, XRCC6, CRK, QTMAN, EVL, PBRM1, NCOR2, SDK1, PPP4R3A, GMEB1, NOS1AP, GPR107, APPBP2, TBC1D5, PCSK6, PITPNA, SNX8, MYBL1, CUX1, TRPM7, BRI3BP, RTN4RL1, VAV2, SMC4, RAP1B,
SULF2, RAB11FIP3, PTGES2, LPCAT1, TPX2, LOC112694756, BCAS3, EXOC6, DNAJC5, SMARCA4, HSPA8, WDHD1, DNPEP, TOP1, VPS13B, PTPRG, RPL30, NXNL2, HSP90AA1, CTPS2, SEPTIN9, SLC12A2, ANO10, PDZRN3, SOS1,
UQCRC1, CAMKMT, SRPK2, TRPS1, PAN3, LDLRAD4, CALR, NPEPPS, NRG3, CXXC5, DNM2, FREM2, COX4I1, ARMC9, GNPDA1, ABCC5, RPS12, GMDS, NFATC2, GAPDH, AMZ1, NHERF1, EIF3H, HS3ST3A1, FBP1,
DOCK1, PUS7, UBE3C, DYNC2I2, PRR11, CDC14A, SAP130, R3HDM2, CKAP5, PPIB, PTPRE, ABAT, PREX1, FRYL, TPR, HEATR1, LLGL2, TLK1, CELSR1, RB1CC1, EZH2, TAF15, MALRD1, GOLGB1, XPO4,
UGDH, TMPO, NRIP1, SVIL, LMBR1, RANBP17, CPSF3, PCBD2, STRBP, PCBP3, CTBP2, SPIRE1, TRIM24, TAF3, CYP20A1, FBXO42, FLNB, ATP2B1, ASCC3, TTC19, CYB561, USP34, FOXK2, BRIP1, BLTP1,
TUBA1B, MAP7, RPS3, PPP6R3, ZC3H18, ARHGAP35, NHP2, RPS11, SERBP1, BLTP2, SNTB2, FCHSD2, VPS72, MON2, PPP1R10, BTBD7, PPM1G, DNAJB6, HSP90AB1, THSD4, DHTKD1, RNF41, MSI2, CBX5, RBM6,
MAP4, PKN2, TRIO, RAB1A, CLASP1, ANKS1A, SSH1, FZR1, ENOSF1, AP1G1, ALCAM, ALMS1, PRKDC, FANCA, MCM7, MKI67, CSNK2A2, MACROD2, TMEM131, PFKL, FBXL20, ATXN7, SRPK1, UBE4B, CCND1,
SCUBE2, MCCC2, NSD2, CHLSN, PPM1H, FAU, APRT, ATP5F1E, SNRPA, NCOR1, RBPJ, GRHL2, ZSWIM5, LY6E, WDR37, BAZ1A, BMPR2, NUP214, BCL2, SMG6, CDK4, DIP2C, VKORC1L1, FNBP4, STARD13,
CREBBP, TRIM33, MYO5C, PRKCE, TMEM164, HUWE1, EEF2, TFF1, EIF3B, STAU1, MRPL13, GPATCH8, DDX46, QKI, PRKAR1B, ZNF718, EEF1B2, HEATR6, SRP54, ERBB3, EPB41L2, PRPF38B, USP37, ASH1L, EMP2,
FAF1, ABHD2, PSPC1, TRA2A, CDK5RAP2, MAML3, SETD2, TMCC1, ADI1, EPHA7, HMGB1, CADM1, HECW2, TGOLN2, PRPF8, TRIM28, FDPS, GABPB1, ESYT1, PIEZO1, CALU, MZT2A, DENR, EIF5B, CELSR2,
TNRC18, CTSD, GLG1, RBM39, PATJ, YWHAE, RPRD2, SCAI, FANCI, RPL15, INTS2, TTC3, HSPB1, PPP3CA, TNPO1, NEMP1, WAPL, ELOF1, DIS3L2, ADAMTS19, PTK2, CALM1, SENP5, UVRAG, RPL8,
UBE2R2, MED27, XPO1, LRCH1, MED12L, GATA3, RPS8, KMT2E, POLR2A, ARHGAP24, RPL3, PUM2, EHBP1, HERC1, WDR45, RPS16, FANCC, IQANK1, KANTR, TM7SF3, CERS6, SIPA1L3, RPS21, PDS5A, CLPTM1,
RNF4, NR2F2, PTPRJ, HNRNPC, NECTIN2, RPS24, CSE1L, DIP2A, MDM4, PARD6B, GNAS, DNMT1, BDP1, TPD52L1, SNX29, ARID4B, RMND1, ATAD2, ADCY1, MTCL2, HELLS, TUBB4B, RNPS1, HIPK1, WDR62,
EIF4B, NRP1, SPIDR, PRKRIP1, CENPB, GNAQ, GPC6, RPL32, TFDP2, PMEPA1, SKA2, BRCA1, NUCKS1, CANX, SAPCD2, TAPBP, CELF1, AHNAK, PPM1D, PTPRA, GFRA1, TSEN2, VAPB, PTBP3, DCAF7,
ABHD17C, RABEP1, EIF4G3, GNA14, CDC27, EHMT1, SRSF4, CNOT10, RFWD3, KDM2B, DPY19L4, ADCY9, TPT1, MBOAT7, TPI1, TP53, ITGB5, REV3L, SPG21, BPTF, TUBB, UBE2B, ENO1, TMTC2, UBR2,
PBX3, HDGF, CBFA2T2, DIDO1, SET, MGAT5, ANP32B, MLPH, WWOX, RPL35, PLXDC2, VTI1A, ZFHX3, ZMYM2, KAT6B, NSMCE2, PLEC, LARGE1, WDR33, KAT6A, PPIG, PRPF6, KNL1, JARID2

Set: MCF7 CUDC-907 100NM 24H
